GSE148200 4 V 5 GEMCITABINE HUMAN
Homo sapiens, Enrichr library RummaGEO DrugPerturbations 2025

Study: GSE148200
Set type: genes differentially expressed after treatment with a drug or compound
Resource: https://rummageo.com/

Up-regulated or higher (75):
- ACTN3 (actinin alpha 3)
- ADAMTSL3 (ADAMTS like 3)
- APOBEC3H (apolipoprotein B mRNA editing enzyme catalytic subunit 3H)
- ATG7 (autophagy related 7)
- ATP6V0A2 (ATPase H+ transporting V0 subunit a2)
- BTN2A2 (butyrophilin subfamily 2 member A2)
- CARS1 (cysteinyl-tRNA synthetase 1)
- CDC14A (cell division cycle 14A)
- CDIN1 (CDAN1 interacting nuclease 1)
- CFAP95 (cilia and flagella associated protein 95)
- COL6A3 (collagen type VI alpha 3 chain)
- CTSL (cathepsin L)
- DCDC2 (doublecortin domain containing 2)
- DGKH (diacylglycerol kinase eta)
- EPB41L2 (erythrocyte membrane protein band 4.1 like 2)
- EPHX1 (epoxide hydrolase 1)
- ERN1 (endoplasmic reticulum to nucleus signaling 1)
- F2RL1 (F2R like trypsin receptor 1)
- FAT4 (FAT atypical cadherin 4)
- FGFR1 (fibroblast growth factor receptor 1)
- FLNA (filamin A)
- FMNL2 (formin like 2)
- FSCN1 (fascin actin-bundling protein 1)
- GLDC (glycine decarboxylase)
- GLS2 (glutaminase 2)
- GSTA4 (glutathione S-transferase alpha 4)
- GULP1 (GULP PTB domain containing engulfment adaptor 1)
- H2BC12 (H2B clustered histone 12)
- H3C13 (H3 clustered histone 13)
- HAPLN4 (hyaluronan and proteoglycan link protein 4)
- INO80C (INO80 complex subunit C)
- ITGB6 (integrin subunit beta 6)
- KDM3A (lysine demethylase 3A)
- KDM7A (lysine demethylase 7A)
- KLKB1 (kallikrein B1)
- KLRC3 (killer cell lectin like receptor C3)
- KLRC4 (killer cell lectin like receptor C4)
- KLRC4-KLRK1 (KLRC4-KLRK1 readthrough)
- LAMA4 (laminin subunit alpha 4)
- LAMB4 (laminin subunit beta 4)
- LPXN (leupaxin)
- MMP19 (matrix metallopeptidase 19)
- MSRB3 (methionine sulfoxide reductase B3)
- NEDD4L (NEDD4 like E3 ubiquitin protein ligase)
- NPTX1 (neuronal pentraxin 1)
- NR5A2 (nuclear receptor subfamily 5 group A member 2)
- NRIP1 (nuclear receptor interacting protein 1)
- ODR4 (odr-4 GPCR localization factor homolog)
- P4HA1 (prolyl 4-hydroxylase subunit alpha 1)
- PDE10A (phosphodiesterase 10A)
- PDK4 (pyruvate dehydrogenase kinase 4)
- PHLDA2 (pleckstrin homology like domain family A member 2)
- PHOSPHO2 (phosphatase, orphan 2)
- PRKCH (protein kinase C eta)
- PTGDS (prostaglandin D2 synthase)
- RCBTB2 (RCC1 and BTB domain containing protein 2)
- RGPD1 (RANBP2 like and GRIP domain containing 1)
- RNF128 (ring finger protein 128)
- RUNX1 (RUNX family transcription factor 1)
- SERPINB7 (serpin family B member 7)
- SETBP1 (SET binding protein 1)
- SLC41A2 (solute carrier family 41 member 2)
- SLC44A1 (solute carrier family 44 member 1)
- SLC9C1 (solute carrier family 9 member C1)
- SPAG7 (sperm associated antigen 7)
- SYDE2 (synapse defective Rho GTPase homolog 2)
- TMX3 (thioredoxin related transmembrane protein 3)
- TPP2 (tripeptidyl peptidase 2)
- TTC17 (tetratricopeptide repeat domain 17)
- UFM1 (ubiquitin fold modifier 1)
- UQCC1 (ubiquinol-cytochrome c reductase complex assembly factor 1)
- ZC3H10 (zinc finger CCCH-type containing 10)
- ZNF365 (zinc finger protein 365)
- ZNF512 (zinc finger protein 512)
- ZNF804A (zinc finger protein 804A)

Down-regulated or lower (147):
- ABHD10 (abhydrolase domain containing 10, depalmitoylase)
- ABLIM3 (actin binding LIM protein family member 3)
- ALDH7A1 (aldehyde dehydrogenase 7 family member A1)
- ANAPC11 (anaphase promoting complex subunit 11)
- ANAPC16 (anaphase promoting complex subunit 16)
- ANXA6 (annexin A6)
- AP1S3 (adaptor related protein complex 1 subunit sigma 3)
- ARAF (A-Raf proto-oncogene, serine/threonine kinase)
- ARHGEF40 (Rho guanine nucleotide exchange factor 40)
- ARMCX2 (armadillo repeat containing X-linked 2)
- BACE2 (beta-secretase 2)
- BDH1 (3-hydroxybutyrate dehydrogenase 1)
- BLVRA (biliverdin reductase A)
- BRAT1 (BRCA1 associated ATM activator 1)
- C1orf159 (chromosome 1 open reading frame 159)
- CABLES2 (Cdk5 and Abl enzyme substrate 2)
- CAPN15 (calpain 15)
- CD47 (CD47 molecule)
- CD9 (CD9 molecule)
- CD99 (CD99 molecule (Xg blood group))
- CEP131 (centrosomal protein 131)
- CEP170B (centrosomal protein 170B)
- CFAP263 (cilia and flagella associated protein 263)
- CRISPLD2 (cysteine rich secretory protein LCCL domain containing 2)
- CTBP1 (C-terminal binding protein 1)
- DBN1 (drebrin 1)
- DDR1 (discoidin domain receptor tyrosine kinase 1)
- DENND1B (DENN domain containing 1B)
- DHRS4 (dehydrogenase/reductase 4)
- DNAJC19 (DnaJ heat shock protein family (Hsp40) member C19)
- DOCK11 (dedicator of cytokinesis 11)
- DSPP (dentin sialophosphoprotein)
- DTWD2 (DTW motif tRNA-uridine aminocarboxypropyltransferase 2)
- DUS1L (dihydrouridine synthase 1 like)
- EEF1A2 (eukaryotic translation elongation factor 1 alpha 2)
- EGFL7 (EGF like domain multiple 7)
- EMC10 (ER membrane protein complex subunit 10)
- EN1 (engrailed homeobox 1)
- ENDOD1 (endonuclease domain containing 1)
- EPHX4 (epoxide hydrolase 4)
- FAM20C (FAM20C golgi associated secretory pathway kinase)
- FBRSL1 (fibrosin like 1)
- FBXL16 (F-box and leucine rich repeat protein 16)
- FGF13 (fibroblast growth factor 13)
- FZD8 (frizzled class receptor 8)
- GET4 (guided entry of tail-anchored proteins factor 4)
- GPRIN1 (G protein regulated inducer of neurite outgrowth 1)
- GPSM1 (G protein signaling modulator 1)
- HDAC4 (histone deacetylase 4)
- HRNR (hornerin)
- HTRA1 (HtrA serine peptidase 1)
- ID3 (inhibitor of DNA binding 3)
- INF2 (inverted formin 2)
- INSR (insulin receptor)
- ITGB4 (integrin subunit beta 4)
- JAG2 (jagged canonical Notch ligand 2)
- KHDRBS3 (KH RNA binding domain containing, signal transduction associated 3)
- KIF26A (kinesin family member 26A)
- KRT18 (keratin 18)
- LBX1 (ladybird homeobox 1)
- LOC102724560 (cystathionine beta-synthase like)
- LPCAT1 (lysophosphatidylcholine acyltransferase 1)
- LPP (LIM domain containing preferred translocation partner in lipoma)
- LRP3 (LDL receptor related protein 3)
- MAPK8IP1 (mitogen-activated protein kinase 8 interacting protein 1)
- MBOAT1 (membrane bound glycerophospholipid O-acyltransferase 1)
- MCRIP2 (MAPK regulated corepressor interacting protein 2)
- METTL26 (methyltransferase like 26)
- MGAT4B (alpha-1,3-mannosyl-glycoprotein 4-beta-N-acetylglucosaminyltransferase B)
- MMP17 (matrix metallopeptidase 17)
- MTA1 (metastasis associated 1)
- MVP (major vault protein)
- MYCBP2 (MYC binding protein 2)
- MYH14 (myosin heavy chain 14)
- NACC2 (NACC family member 2)
- NAV1 (neuron navigator 1)
- NDUFB2 (NADH:ubiquinone oxidoreductase subunit B2)
- NELFCD (negative elongation factor complex member C/D)
- NIT2 (nitrilase family member 2)
- NR2F1 (nuclear receptor subfamily 2 group F member 1)
- NTHL1 (nth like DNA glycosylase 1)
- P3H4 (prolyl 3-hydroxylase family member 4 (inactive))
- PAFAH1B3 (platelet activating factor acetylhydrolase 1b catalytic subunit 3)
- PCBD1 (pterin-4 alpha-carbinolamine dehydratase 1)
- PCYT2 (phosphate cytidylyltransferase 2, ethanolamine)
- PERP (p53 apoptosis effector related to PMP22)
- PIK3R1 (phosphoinositide-3-kinase regulatory subunit 1)
- PIR (pirin)
- PKP3 (plakophilin 3)
- PLAAT1 (phospholipase A and acyltransferase 1)
- PLCE1 (phospholipase C epsilon 1)
- PLP2 (proteolipid protein 2)
- PODXL (podocalyxin like)
- PODXL2 (podocalyxin like 2)
- PORCN (porcupine O-acyltransferase)
- POTEF (POTE ankyrin domain family member F)
- PPFIBP2 (PPFIB scaffold protein 2)
- PPP3CA (protein phosphatase 3 catalytic subunit alpha)
- PRKAR1B (protein kinase cAMP-dependent type I regulatory subunit beta)
- PTGES2 (prostaglandin E synthase 2)
- PTPN3 (protein tyrosine phosphatase non-receptor type 3)
- RASSF7 (Ras association domain family member 7)
- RNF166 (ring finger protein 166)
- RNPEPL1 (arginyl aminopeptidase like 1)
- RXRA (retinoid X receptor alpha)
- SAPCD2 (suppressor APC domain containing 2)
- SCG2 (secretogranin II)
- SCRIB (scribble planar cell polarity protein)
- SELENOO (selenoprotein O)
- SH3TC2 (SH3 domain and tetratricopeptide repeats 2)
- SHANK3 (SH3 and multiple ankyrin repeat domains 3)
- SKI (SKI proto-oncogene)
- SLC2A4RG (SLC2A4 regulator)
- SLC48A1 (solute carrier family 48 member 1)
- SORBS2 (sorbin and SH3 domain containing 2)
- SOX13 (SRY-box transcription factor 13)
- SPTSSA (serine palmitoyltransferase small subunit A)
- SRD5A3 (steroid 5 alpha-reductase 3)
- SSNA1 (SS nuclear autoantigen 1)
- STMN3 (stathmin 3)
- TACC2 (transforming acidic coiled-coil containing protein 2)
- TAFA5 (TAFA chemokine like family member 5)
- TBC1D9B (TBC1 domain family member 9B)
- TIMM17B (translocase of inner mitochondrial membrane 17B)
- TMEM250 (transmembrane protein 250)
- TMSB4X (thymosin beta 4 X-linked)
- TNFRSF6B (TNF receptor superfamily member 6b)
- TOMM7 (translocase of outer mitochondrial membrane 7)
- TSPAN1 (tetraspanin 1)
- TSPAN15 (tetraspanin 15)
- TTYH3 (tweety family member 3)
- TWF2 (twinfilin actin binding protein 2)
- VAV2 (vav guanine nucleotide exchange factor 2)
- VCL (vinculin)
- WSCD1 (WSC domain sialate O sulfotransferase 1)
- ZNF32 (zinc finger protein 32)
- ZNF347 (zinc finger protein 347)
- ZNF440 (zinc finger protein 440)
- ZNF443 (zinc finger protein 443)
- ZNF709 (zinc finger protein 709)
- ZNF761 (zinc finger protein 761)
- ZNF765 (zinc finger protein 765)
- ZNF799 (zinc finger protein 799)
- ZNF816 (zinc finger protein 816)
- ZNF823 (zinc finger protein 823)
- ZNF879 (zinc finger protein 879)
- ZSCAN18 (zinc finger and SCAN domain containing 18)
